Organism: Homo sapiens
Source: Harmonizome dataset Carcinogenome Chemical Perturbation Carcinogenicity Signatures
Set type: small molecule perturbation
Association: gene-small molecule perturbation associations by differential expression of gene following small molecule perturbation
Measurement: gene expression by L1000 assay

Increased expression (21):
- IDE (insulin degrading enzyme)
- CXCR4 (C-X-C motif chemokine receptor 4)
- ZNF586 (zinc finger protein 586)
- ADRB2 (adrenoceptor beta 2)
- NUP205 (nucleoporin 205)
- TBPL1 (TATA-box binding protein like 1)
- RRS1 (regulator of ribosome synthesis 1)
- NCK2 (NCK adaptor protein 2)
- PPP1R3D (protein phosphatase 1 regulatory subunit 3D)
- SLC75A1 (solute carrier family 75 member 1)
- POLR2M (RNA polymerase II subunit M)
- CDKN1B (cyclin dependent kinase inhibitor 1B)
- CUL1 (cullin 1)
- PEX12 (peroxisomal biogenesis factor 12)
- BLMH (bleomycin hydrolase)
- LUC7L2 (LUC7 like 2, pre-mRNA splicing factor)
- TMEM109 (transmembrane protein 109)
- ZWILCH (zwilch kinetochore protein)
- GCC1 (GRIP and coiled-coil domain containing 1)
- ZNF134 (zinc finger protein 134)
- ZMYM4 (zinc finger MYM-type containing 4)

Decreased expression (47):
DYNLT3 GOLT1B PCCB PSMD2 SLC25A46 EIF2B5 GDF15 ARID4B TENT4A POLR2H FAM131A AP2M1 ALG3 NDUFS6 MCCC1 GADD45B TBCCD1 BASP1 RECQL NDST4 MAGEF1 STXBP2 MAGEH1 NDUFB5 RALGDS
PLAAT1 ZNF536 RAB4B IFNG STAG3 HIKESHI SOD1 SCGN PDCD10 LACTB2 CORO1A YEATS2 NKX2-2 SGK1 YIPF4 RGS18 SERPINA7 MTMR14 SDHA P2RX7 ACTL6A IL3

Gene list: CRCGN015_MCF10A.WT.HP_24H:N11
tetranitromethane 33.77 um perturbation at 24 h in MCF10A.WT.HP (Carcinogenome)
